# LJP005 BT20 3H-NVP-AUY922-0.12

Organism: Homo sapiens
Source: Enrichr library LINCS L1000 Chem Pert
Set type: genes differentially expressed after treatment with a drug or compound
Resource: https://clue.io/

Up-regulated or higher (17):
GADD45B KCTD14 HSPA1A PTP4A1 HSPA6 EZR BAG3 GUSBP11 JMJD6 JCHAIN HERPUD1 BAD STATH HSPH1 MSMB DNAJB1 IGLL3P

Down-regulated or lower (16):
- CEACAM6 (CEA cell adhesion molecule 6)
- CRYBG1 (crystallin beta-gamma domain containing 1)
- FABP4 (fatty acid binding protein 4)
- HAT1 (histone acetyltransferase 1)
- IER3 (immediate early response 3)
- IGFBP2 (insulin like growth factor binding protein 2)
- LCN2 (lipocalin 2)
- LRRC17 (leucine rich repeat containing 17)
- NOTCH3 (notch receptor 3)
- PAN2 (poly(A) specific ribonuclease subunit PAN2)
- PI3 (peptidase inhibitor 3)
- PRSS3 (serine protease 3)
- S100A8 (S100 calcium binding protein A8)
- S100A9 (S100 calcium binding protein A9)
- SFRP4 (secreted frizzled related protein 4)
- SPRR1A (small proline rich protein 1A)
